Organism: Mus musculus
Source: Enrichr library HDSigDB Mouse 2021
Set type: gene signatures collected for Huntington's disease research
Resource: https://www.hdinhd.org/

Genes (882):
Abat Abcb9 Abhd2 Abi1 Abi2 Abi3bp Ablim1 Ablim2 Acp1 Actn1 Actn2 Acvr1 Acvr1c Acyp2 Adam23 Adamts3 Adamts6 Adcy5 Adcy9 Add2 Adgrb1 Adgrb2 Adgrb3 Adk Adora2a
Aff3 Agbl4 Agfg2 Ago4 Aig1 Ajap1 Akap9 Alcam Ambra1 Amz1 Angel2 Ank2 Ank3 Ankrd12 Ankrd13a Ankrd33b Anks1b Ano2 Ano3 Ano4 Apc Arb2a Arel1 Arf3 Arglu1
Arhgap10 Arhgap20 Arhgap26 Arhgap32 Arhgap33 Arhgef2 Arhgef9 Arid5b Arih1 Arl15 Armc9 Arpp19 Arpp21 Asic2 Atad2b Atf6 Atp1a1 Atp2a2 Atp2b1 Atp2b2 Atp6v0a1 Atp6v0b Atp8a1 Atrnl1 Atxn1
Atxn7 Auts2 B3galt1 Babam2 Bach2 Baiap2 Baz2b Bbx Bcas3 Bcl11b Bcr Bicd1 Bmp6 Brinp1 Brinp3 Brk1 Bsn Btaf1 Btbd9 C1qtnf4 C2cd2 C2cd5 Cabp1 Cacna1c Cacna1e
Cacna1i Cacna2d1 Cacna2d3 Cacnb2 Cacnb4 Cacng3 Cacng4 Cacng7 Cadm2 Calm2 Caln1 Camk1d Camk2a Camk2b Camk2d Camk2n1 Camk4 Camkk2 Camkv Cap1 Cap2 Ccdc85a Ccdc88a Ccdc88c Ccm2
Ccnd2 Ccnl2 Ccser1 Cdc42bpa Cdh10 Cdh11 Cdh12 Cdh13 Cdh18 Cdh4 Cdh8 Cdh9 Cdk14 Cdk17 Cdk19 Cdkl5 Cdyl2 Celf1 Celf2 Celf3 Celf5 Cenpp Cep128 Cep164 Cfap54
Chn1 Chrna7 Chst1 Chst11 Chsy3 Cipc Cit Ckb Clasp2 Clip4 Clvs1 Cmip Cmss1 Cnksr2 Cnr1 Cntn4 Cntn5 Cntn6 Cog5 Col25a1 Coro2b Cpeb3 Cplx2 Cpne5 Cracdl
Crebbp Crocc Csmd1 Csmd3 Cspp1 Ctdspl Ctnna3 Cttnbp2 Cx3cl1 Cyfip2 Cyld Cyria Dab1 Dach1 Dagla Dbp Dcaf6 Dcc Dclk1 Dclk3 Dennd1a Dennd1b Deptor Dgkb Dgkg
Dgkh Dgki Dhx32 Diaph2 Dlc1 Dlg1 Dlg2 Dlgap1 Dlgap2 Dlgap3 Dmd Dmtn Dnah6 Dnajc1 Dnajc6 Dnajc7 Dnmt3a Dock3 Dok6 Dpp10 Dpyd Drd2 Dtnb Dync1i1 Dzank1
Eda Edil3 Efna5 Efr3b Ehbp1 Eif4g3 Elapor1 Elk3 Elmod1 Eml1 Eml5 Eml6 Enah Ep300 Epb41 Epb41l1 Epb41l4b Epha5 Epha6 Ephb1 Erc1 Erc2 Etnk1 Exoc4 Exoc6b
Ext1 Fam110b Fam135b Fam171a1 Fam184b Fam193a Fat3 Fbxl17 Fgd4 Fgf12 Fgf14 Fhit Fig4 Fmn2 Fmnl2 Fnbp1l Fndc9 Foxn3 Foxo1 Foxp1 Fras1 Frmd4a Frmd4b Frmpd4 Fstl4
Fstl5 Fut9 Gabra4 Gabrb1 Gabrd Gabrg3 Gad1 Galnt13 Galnt14 Galnt17 Galnt18 Garem1 Gas7 Gbf1 Gcnt2 Gfod1 Gigyf2 Gipc2 Glce Gli3 Glp2r Gmds Gnal Gnao1 Gnaq
Gnas Gnb5 Gng7 Gpatch8 Gpc6 Gpcpd1 Gphn Gpm6a Gpm6b Gpr149 Gpr155 Gpr158 Gpr88 Gprin3 Gria1 Gria3 Grid1 Grik2 Grik3 Grik5 Grin1 Grin2a Grin2b Grip1 Gripap1
Grm1 Grm3 Grm4 Grm5 Grm7 Gsdme Gsg1l Gsk3b Gucy1a1 Gucy1a2 Guf1 Hcn1 Hdac8 Hdac9 Hecw2 Hipk4 Hlf Homer1 Hpca Hs3st4 Hs6st3 Hsp90ab1 Hspa8 Htr2c Htr4
Icam5 Ice1 Igsf21 Il1rapl1 Inf2 Inpp4a Iqgap2 Iqsec1 Iqsec2 Irf2 Itch Itga5 Itga9 Itgav Itpka Itpr1 Ivns1abp Jak2 Jakmip1 Jcad Jph1 Jph4 Kalrn Kansl1 Kazn
Kcna4 Kcnab1 Kcnb1 Kcnd2 Kcnd3 Kcnh1 Kcnh3 Kcnh4 Kcnh7 Kcnip2 Kcnip3 Kcnj3 Kcnk2 Kcnma1 Kcnq1 Kcnq2 Kcnq3 Kcnq5 Kctd1 Kctd16 Kctd17 Kdm3a Khdrbs2 Kif17 Kif21a
Kirrel3 Klf12 Klf9 Klhdc10 Klhl1 Klhl2 Klhl29 Kmt5b Ksr2 L3mbtl3 Ldlrad4 Lhfpl3 Lims1 Lin28b Lin7a Lmo2 Lmtk2 Lpp Lrba Lrch3 Lrfn5 Lrp1b Lrrc1 Lrrc10b Lrrc4c
Lrrc7 Lrrk2 Lrrn2 Lrtm1 Lsamp Lynx1 Lyst Lzts1 Lzts3 Magi1 Magi2 Magi3 Man1a2 Man2a1 Map2 Mapk1 Mapk10 Mapk4 Mapt Mark1 Mark2 Mast2 Mast3 Matk Mbd5
Mbnl2 Mcf2l Mcu Mdga2 Mei4 Meis1 Meis2 Mgat4c Mgat5b Mgll Mical3 Micu1 Mid1 Mink1 Mitf Mlip Mme Mmp16 Mnat1 Mpdz Mpp7 Mprip Msra Mtcl1 Myh10
Myo18a Myo3b Myo5a Myt1l Naa40 Nalcn Nav2 Nav3 Nbea Ncam2 Nckap1 Ncor1 Ndfip2 Ndrg4 Ndst3 Nebl Necab1 Necab2 Nedd4l Negr1 Nell1 Neto1 Neto2 Nexn Nf1
Nfx1 Nfyc Ngef Nhs Nhsl2 Nin Nipbl Nkain2 Nlgn1 Nnat Npas2 Npas3 Nptn Nr3c2 Nr6a1 Nrg1 Nrg2 Nrg3 Nrgn Nrxn1 Nrxn3 Nsf Nsg2 Nsun7 Ntm
Ntrk3 Nup35 Nup93 Nxpe4 Nyap2 Ogt Olfm3 Opcml Oprd1 Osbp2 Osbpl8 Oxct1 P4ha1 Pacs1 Pacsin1 Pafah1b1 Pak5 Palm Pam Pan3 Pard3 Parp8 Pbx1 Pbx3 Pcdh10
Pcdh11x Pcdh15 Pcdh9 Pcmtd1 Pcp4 Pcp4l1 Pcsk2 Pde10a Pde1a Pde1b Pde1c Pde4a Pde4b Pde4d Pde4dip Pde7b Pde8b Pdpk1 Pdss2 Pdzd2 Pdzrn4 Peli2 Penk Pgbd5 Phactr1
Phc2 Phf24 Phip Pi4ka Pid1 Pigk Pik3c2b Pip5k1b Pitpnc1 Pitpnm2 Pitpnm3 Pkig Pla2g3 Plcb1 Plekha5 Plekha6 Plk2 Plppr1 Plxdc1 Pmepa1 Polr2a Pou6f2 Ppargc1b Ppfia2 Ppm1h
Ppm1l Ppp1r16b Ppp1r1a Ppp1r1b Ppp1r9a Ppp2r2a Ppp2r2c Ppp2r3a Ppp3ca Ppp4r4 Ppp6r3 Prelid3a Prickle2 Prima1 Prkar2b Prkcb Prkce Prkcz Prkd1 Prkdc Prkg1 Prmt8 Prrc2c Psme4 Ptch1
Ptchd4 Ptk2b Ptpn5 Ptpn9 Ptprd Ptprg Ptprm Ptprn Ptprn2 R3hdm1 Rab40b Rabgap1l Ralgapa1 Ralgapa2 Ralyl Ramp1 Ranbp17 Rap1gap Rap1gap2 Rapgef4 Rarb Rasd2 Rasgef1a Rasgef1b Rasgrp1
Rasgrp2 Rassf8 Rbfox1 Rbfox3 Rbms1 Rbms3 Rcan2 Reep1 Rerg Rgs11 Rgs20 Rgs7 Rgs7bp Rgs9 Rhbdl3 Rhobtb2 Ric8b Ripor2 Rmnd5a Rnf112 Rnf144a Rnf150 Robo1 Rock1 Rock2
Ror1 Rora Rps6ka5 Rsrc1 Rtn3 Rufy3 Runx1t1 Rxrg Ryr1 Ryr3 S100pbp Samd12 Samd5 Scamp1 Scaper Scmh1 Scn3a Scn4b Scn9a Scrn1 Sec14l1 Selenoi Senp6 Serpine2 Sertad2
Sesn3 Setbp1 Sez6 Sfmbt2 Sgcd Sgip1 Sgk1 Sgk3 Sgsm2 Sh3gl3 Sh3kbp1 Sh3pxd2a Sh3rf2 Shank2 Shank3 Shb Shisa7 Shisa9 Sik3 Sipa1l1 Slc1a1 Slc22a23 Slc24a2 Slc24a3 Slc24a4
Slc25a23 Slc25a25 Slc2a13 Slc35f3 Slc44a5 Slc4a4 Slc6a6 Slc8a1 Slc8a2 Slc8a3 Slit2 Slit3 Slmap Smg5 Smg6 Smurf1 Smyd3 Snap25 Snrnp48 Snrnp70 Sntb2 Sntg1 Sobp Sorbs1 Sorbs2
Sorcs1 Sorcs2 Sort1 Sos2 Sp4 Spag5 Spata13 Spata16 Spata6l Sphkap Spock1 Spock3 Spred2 Sptb Sptbn4 Srebf2 Srgap1 Srgap2 Srrm3 Srrt Srsf7 Ssbp2 Ssbp4 Ssh2 Ssr1
St3gal3 St3gal5 St6galnac5 St7 St8sia3 Stau2 Stk3 Stk32a Stox2 Strip2 Strn Strn3 Stxbp5l Stxbp6 Sv2b Sv2c Svil Syndig1l Syne1 Synpo2 Synpr Syt1 Syt6 Syt7 Tacc1
Taf15 Tbc1d30 Tbc1d8 Tcf4 Tef Tenm1 Tenm3 Tesc Tfdp2 Tgfa Thsd4 Thsd7a Tiam2 Tle1 Tlk1 Tmem117 Tmem132b Tmem178b Tmem191 Tmod1 Tnik Tnr Tnrc6b Tnrc6c Tpm1
Tpst1 Tra2a Traip Trank1 Trim46 Trim9 Trip12 Trpm3 Tspan5 Tspan7 Tspoap1 Ttc19 Ttc8 Ttll11 Ttr Ttyh1 Txlng Ubb Ube2g1 Ube3a Ulk4 Unc13a Unc13c Unc5d Usp28
Usp29 Usp34 Utrn Uty Vat1l Vcl Vps54 Vsnl1 Vti1b Wasf1 Wdfy3 Wdr17 Wipf3 Wscd2 Wwc1 Xkr4 Ypel2 Ywhae Ywhaz Zbtb20 Zc3h12b Zdhhc14 Zfhx3 Zfhx4 Zfyve28
Zmat4 Zmym4 Zmynd8 Znrf1 Znrf3 Zswim5 Zwint

Gene list: Genes Changed In iSPNs Of R6/2 Vs WT PMID32681824
Study: PMID:32681824
